Defining Microrna-Mrna Calcineurin Nephrotoxicity GSE98670 1
Homo sapiens, Enrichr library RNAseq Automatic GEO Signatures Human

Study: GSE98670
Set type: genes differentially expressed between conditions of a GEO RNA-seq study

Up-regulated or higher (250):
AARS1, ABCA1, ABL2, ABLIM3, ACAP2, ACBD3, ACTN2, ADAMTS14, ADGRB1, ADM, ADSS2, AFF3, AFF4, AGAP3, AKNA, AMPD2, ANGPTL4, ARAP1, ARFGEF3, ARG2, ARHGEF2, ARL8B, ARMC9, ASNS, ASS1,
ATP6V0D2, BBC3, BCAR3, BCAT1, BRI3, C5AR1, CABLES1, CD55, CDCP1, CDKN1A, CH507-42P11.8, CHPF, CLIP2, CNIH3, CORO1C, CPEB2, CPEB4, CPT1A, CREBRF, CSTB, CYRIA, DDIT3, DENND4C, DLC1, DNAJB9,
DOCK4, DOCK9, DUSP10, DUSP5, EEIG1, EPAS1, EPG5, EPS8, ERN1, ETS1, ETV5, FAM50A, FAM91A1, FBXO31, FLNA, FLNC, FNIP2, FOSL1, FOXO3, FTH1, FTL, GAB2, GADD45A, GARS1, GDF15,
GDNF, GEM, GFPT1, GLRX, GMPPA, GNA13, GNPDA1, GPCPD1, GRB10, GSDME, GTPBP2, HABP4, HDAC9, HERPUD1, HIF1A, HK2, HMGXB3, HMOX1, HPCAL1, HSPA13, HSPA5, HSPA9, IARS1, IBTK, ICOSLG,
ID2, IFRD1, IGSF8, IL23A, IL6R, INPP4B, IRAK1, IRS2, ITGA3, ITPKA, JARID2, JMY, KCNH1, KIF26B, KLF10, KLHL21, LAMA1, LARP6, LAT, LDAF1, LINC02693, LYST, MAFF, MAFG, MAP1LC3B,
MAPK13, MAPK6, MBNL2, MEF2D, MFN2, MGLL, MICAL2, MKNK2, MLPH, MME, MMP14, MMP9, MTHFD2, MYC, MYO1D, NDRG1, NEDD4L, NIBAN1, NQO1, NRIP3, NT5E, NUDT4, ODC1, PAPPA2, PDK4,
PDP1, PEA15, PFDN2, PHLDA1, PIM1, PJA2, PLAUR, PLEKHB2, PLEKHF1, PLEKHM1, PLIN2, POLR3A, PPARG, PPFIA1, PPP1R15A, PRKCE, PRRC1, PSME4, PTP4A1, PTPN3, PXDC1, PYGB, RAD23B, RAPGEF1, RASAL2,
RB1CC1, RBCK1, RLIM, RND3, RNF168, RNF187, RPL23AP42, RRAGA, RRAGC, RRAGD, SARS1, SDCBP, SEC14L1, SEC23B, SEC24A, SEC24D, SEMA7A, SERP1, SH2B3, SH3RF1, SH3TC1, SIGLEC15, SLC20A1, SLC22A15, SLC3A2,
SLC7A11, SLCO4A1, SND1, SNHG32, SPIRE1, SPRY2, SPRY4, SPSB1, SQSTM1, SRXN1, SSH1, SSR3, ST6GALNAC4, STK10, SUPT5H, TCEA1, TFRC, TGIF1, THBD, TIE1, TM4SF19, TMBIM1, TMCC3, TMEM158, TNFRSF14,
TNFSF9, TOX2, TPRA1, TRIB3, TRIM25, TRPV3, TXNRD1, UBXN7, UPP1, USP36, USP47, VAC14, VGF, WASF2, WBP2, WDFY1, WIPI1, XPO6, XPOT, YARS1, YOD1, ZBTB43, ZCCHC14, ZNF318, ZNF697

Down-regulated or lower (250):
A4GALT, AC011043.1, ACBD4, ADAMTSL4, ADGRA3, ADGRB2, AGAP9, AHSA2P, AIF1L, ALCAM, ALPK2, AMACR, ANLN, ANO9, ARHGAP11B, ASIC1, ASPM, ATP11A, ATP1A1, B3GNT4, B4GALT1, BCAM, BIRC3, C1R, C1RL,
C21orf58, CADM1, CARD10, CCBE1, CCDC71L, CD24, CD74, CDH16, CDH6, CENPF, CFLAR, CGNL1, CLDN11, CLDN2, CLU, COBLL1, COCH, COL27A1, COL4A1, COL7A1, COL8A1, CORO6, CPE, CPM, CRABP2,
CRISPLD2, CRLS1, CSDC2, CYBA, CYBC1, CYP1B1, CYS1, DAPK1, DCBLD2, DCDC2, DEFB1, DENND2B, DHRS3, ELF3, ELFN2, ELOVL6, ENDOD1, ESPL1, EXT1, EZH2, FAM111A, FAM20C, FANCD2, FANCL, FAT1,
FBLN1, FGFR2, FHDC1, FLRT3, FOLR1, FUT4, FXYD2, GALNT14, GCNT1, GFRA1, GGH, GLDC, GPAA1, GUSB, HAVCR1, HELLS, HLA-DMB, HNF1B, HOGA1, HOXA3, HS6ST1, HSPB8, HSPG2, HYI, IDH2,
IGFBP3, IGFBP6, IGFBP7, IGSF3, ITM2B, KANK2, KCNJ16, KIF12, KIF20A, KIRREL1, KITLG, KLHL14, KLRG2, KMT5C, KREMEN2, LAMA5, LARGE1, LHX1, LMNB1, LRCH2, LRG1, LRRC61, LRRN4, LTB, LTBP3,
LUM, MAL, MALT1, MAP3K12, MAP7D2, MAPK11, MATCAP1, MATN2, MFAP2, MKI67, MLXIP, MMP7, MT-ATP6, MT-CO1, MT-ND3, MXD3, MXRA8, NASP, NAT14, NCEH1, NECTIN2, NEDD9, NID2, NLGN2, NNMT,
NPNT, NPR1, NR2F2, NTNG1, OBSL1, P2RY6, P3H2, PAPLN, PBXIP1, PDGFB, PDZK1, PDZK1IP1, PIANP, PIGS, PLCB4, PLXNB1, PON2, POU5F1, PRRT2, PTGDS, PTGER2, RAB26, RAD9A, RASSF4, RECQL4,
RIPOR3, RNF207, RRM2, RSPO3, SAA1, SAA2, SALL1, SCARA3, SCNN1A, SDC2, SEMA4B, SEMA5B, SERPINA1, SERPINH1, SGK1, SHMT1, SIGIRR, SIPA1, SLC16A13, SLC25A37, SLC27A3, SLC29A4, SLC2A2, SLC34A2, SLC37A4,
SLCO2A1, SLCO4C1, SLFN13, SMAD3, SOD3, SORT1, SOX4, SPACA6, SPARC, SSC5D, ST6GAL1, STAT1, STAT4, STMN1, STRA6, SYNE2, SYTL2, TEAD2, TECR, TFPI, TGFB2, TGFBI, TGFBR2, TINAGL1, TM4SF18,
TM7SF2, TMEM123, TNFAIP2, TNFRSF6B, TNFSF10, TNFSF13, TNS1, TNS2, TOP2A, TPM1, TRIM6, TROAP, UNC5CL, VCAM1, VCAN, VNN1, WDR86, WFDC2, XKR7, YBX2, ZBED10P, ZDHHC7, ZNF248, ZNF37BP, ZSCAN31
